LJP008 HT29 24H-(+)-JQ1-1.11
Homo sapiens, Enrichr library LINCS L1000 Chem Pert

Set type: genes differentially expressed after treatment with a drug or compound
Resource: https://clue.io/

Up-regulated or higher (89):
- ABCA1 (ATP binding cassette subfamily A member 1)
- ADCY9 (adenylate cyclase 9)
- AGR2 (anterior gradient 2, protein disulphide isomerase family member)
- AKR1B1 (aldo-keto reductase family 1 member B)
- AKR7A2 (aldo-keto reductase family 7 member A2)
- ATP6V0E1 (ATPase H+ transporting V0 subunit e1)
- BASP1 (brain abundant membrane attached signal protein 1)
- BEX1 (brain expressed X-linked 1)
- BTG1 (BTG anti-proliferation factor 1)
- C14orf132 (chromosome 14 open reading frame 132)
- C6orf62 (chromosome 6 open reading frame 62)
- CAP1 (cyclase associated actin cytoskeleton regulatory protein 1)
- CCNG2 (cyclin G2)
- CD24 (CD24 molecule)
- CDH3 (cadherin 3)
- CEMIP2 (cell migration inducing hyaluronidase 2)
- CITED2 (Cbp/p300 interacting transactivator with ED-rich tail 2)
- CTSA (cathepsin A)
- CYP1B1 (cytochrome P450 family 1 subfamily B member 1)
- DKK3 (dickkopf Wnt signaling pathway inhibitor 3)
- DUSP10 (dual specificity phosphatase 10)
- ENPP1 (ectonucleotide pyrophosphatase/phosphodiesterase 1)
- EPHX1 (epoxide hydrolase 1)
- FKBP1B (FKBP prolyl isomerase 1B)
- FTH1 (ferritin heavy chain 1)
- GPATCH8 (G-patch domain containing 8)
- GRN (granulin precursor)
- GSN (gelsolin)
- GSTM3 (glutathione S-transferase mu 3)
- GSTT1 (glutathione S-transferase theta 1)
- GULP1 (GULP PTB domain containing engulfment adaptor 1)
- H1-2 (H1.2 linker histone, cluster member)
- H2BC12 (H2B clustered histone 12)
- H2BC5 (H2B clustered histone 5)
- HEXIM1 (HEXIM P-TEFb complex subunit 1)
- HSPA1A (heat shock protein family A (Hsp70) member 1A)
- IDH1 (isocitrate dehydrogenase (NADP(+)) 1)
- IRS2 (insulin receptor substrate 2)
- JUND (JunD proto-oncogene, AP-1 transcription factor subunit)
- KLF4 (KLF transcription factor 4)
- LGMN (legumain)
- LYST (lysosomal trafficking regulator)
- MAP1LC3B (microtubule associated protein 1 light chain 3 beta)
- MATN2 (matrilin 2)
- MFAP5 (microfibril associated protein 5)
- MIR22HG (MIR22 host gene)
- MMP10 (matrix metallopeptidase 10)
- MTSS1 (MTSS I-BAR domain containing 1)
- NBPF10 (NBPF member 10)
- NQO1 (NAD(P)H quinone dehydrogenase 1)
- P4HA2 (prolyl 4-hydroxylase subunit alpha 2)
- PALLD (palladin, cytoskeletal associated protein)
- PBX3 (PBX homeobox 3)
- PER3 (period circadian regulator 3)
- PIK3R1 (phosphoinositide-3-kinase regulatory subunit 1)
- PNKP (polynucleotide kinase 3'-phosphatase)
- PRKAR2B (protein kinase cAMP-dependent type II regulatory subunit beta)
- PSCA (prostate stem cell antigen)
- PYCARD (PYD and CARD domain containing)
- RBM41 (RNA binding motif protein 41)
- RECK (reversion inducing cysteine rich protein with kazal motifs)
- RETREG1 (reticulophagy regulator 1)
- SCAND1 (SCAN domain containing 1)
- SELENOP (selenoprotein P)
- SERPINA3 (serpin family A member 3)
- SERPINB1 (serpin family B member 1)
- SERPINB3 (serpin family B member 3)
- SERPINB4 (serpin family B member 4)
- SERPINB9 (serpin family B member 9)
- SLC26A2 (solute carrier family 26 member 2)
- SPINK2 (serine peptidase inhibitor Kazal type 2)
- SQSTM1 (sequestosome 1)
- STXBP1 (syntaxin binding protein 1)
- SYNE3 (spectrin repeat containing nuclear envelope family member 3)
- TCN1 (transcobalamin 1)
- THBS4 (thrombospondin 4)
- TIMP3 (TIMP metallopeptidase inhibitor 3)
- TMSB15A (thymosin beta 15A)
- TNFSF10 (TNF superfamily member 10)
- TOB1 (transducer of ERBB2, 1)
- TPP1 (tripeptidyl peptidase 1)
- TSPAN13 (tetraspanin 13)
- TXNRD1 (thioredoxin reductase 1)
- VLDLR (very low density lipoprotein receptor)
- WASHC4 (WASH complex subunit 4)
- WBP1L (WW domain binding protein 1 like)
- WDTC1 (WD and tetratricopeptide repeats 1)
- YPEL5 (yippee like 5)
- ZNF185 (zinc finger protein 185 with LIM domain)

Down-regulated or lower (75):
NPM1, SLC12A2, HMGCS1, IGF1, TM4SF1, NDUFAF4, MYC, DDX10, HSPH1, SUV39H1, MYO5C, COL6A2, SLC35F2, CXCL14, HSPE1, PDSS1, LSM5, POLE2, PDLIM1, IGKC, ESD, PXMP2, POLR2I, KLK10, FABP5,
RPIA, PSMG1, MT1E, ODC1, FASN, MAGEA6, ZBED2, CRYZ, KRT18, HSPD1, XIST, DKC1, HSD17B10, RFC3, P2RX5, IARS1, SNRPE, SPINK5, RIOX2, ACTG2, CD200, AQP1, SORL1, ACAT1, MTIF2,
SNRPA1, ACAA2, MAGEA3, IGHM, AQP3, CRIM1, NME1, MAL, KCNJ15, IGKV4-1, SPAG4, MRPL48, PAICS, TSC22D1, ASNS, FEZ2, STEAP1, SRGN, CCN1, GPR171, CXCL9, HSPA8, KCTD12, PYCR1, NME4
